Gene list: RB1 KD human GSE50532 sample 686
Species: Homo sapiens
Database: Enrichr library Gene Perturbations from GEO
Study: GSE50532
Set type: genes differentially expressed after knockdown, knockout, mutation or overexpression of the named gene
Resource: http://www.ncbi.nlm.nih.gov/geo/

Up-regulated or higher (385):
AAMDC, ABRACL, ABTB3, ACAT2, ACP6, ACTR6, ACYP1, AHR, AK5, AKR1C3, ALG5, AMY2B, ANAPC11, ANGPT2, ANK3, ANP32E, ANPEP, AOPEP, ARHGAP18, ARL6IP1, ASPM, ATOSA, ATP5F1E, ATP5IF1, ATP5MC1,
ATP5ME, ATP5MG, ATP5MJ, ATP5MK, ATP6V0A1, ATRX, B2M, BEX3, BEX5, BNC1, BTG1, BTN3A2, C1orf54, CABLES1, CALHM5, CCDC51, CCL26, CCNB2, CD24, CD47, CDCP1, CDH6, CDK1, CDRT4, CENPA,
CENPW, CETN3, CHCHD1, CHCHD2, CHCHD7, CHN1, CKB, CKS2, CLDN11, CLEC2B, CLGN, CLIC2, CNIH3, CNIH4, COA6, COMMD3, COMMD4, COMMD6, COMMD8, COPS5, COPS9, COX11, COX14, COX5B, COX6C,
COX7A2, COX7B, COX7C, COX8A, CPT1A, CPVL, CRYBG1, CSTA, CTHRC1, CTSL, CWC15, CYB5A, CYB5R2, CYP1B1, CYP39A1, DAPK1, DBI, DDAH2, DDTL, DHRS3, DHRS7B, DKK1, DLEU1, DNER, DOCK3,
DUSP6, DUT, DYNLT1, E2F5, EAPP, EBPL, EFNB2, EIF4E2, ELMOD2, EMC2, EMC9, ENOSF1, EPCAM, ETFB, ETV1, EXOSC7, EYA4, FAM162A, FAM229B, FANCL, FBXL21P, FHL1, FHOD3, FLI1, FLJ16171,
FLJ44896, FLRT3, FMC1, FMNL2, FOXR1, FRMD3, FRMD4B, GGH, GNAQ, GNG2, GRAMD1B, GREM1, GSTM1, GSTM3, GTF2A2, GULP1, H1-5, H2AC8, H2AZ2, H3C11, H4C4, HAUS1, HHEX, HHIP, HIBCH,
HMGB2, HMGN3, HMGN5, HOXB2, HPDL, HPF1, HPS3, HSPA4L, HYLS1, IDI1, IFI27L1, IFIT1, IFT25, IGF2BP1, IGFBP7, IGFL3, IKBIP, IL10RA, IMMP2L, INO80C, INS-IGF2, INSIG1, IQCJ, KLHDC10, KLHL24,
KLHL4, LAMTOR2, LAMTOR4, LAMTOR5, LGR4, LIPG, LPAR3, LRIF1, LRMDA, LSM5, LSM8, LUM, LYRM7, MAD2L1, MAMDC2, MCTS1, MED27, MED7, MGST1, MGST2, MGST3, MIR1307, MIR155HG, MIR15A, MIX23,
MLLT3, MLPH, MMP1, MOB4, MPC1, MPC2, MRPL13, MRPL20, MRPL33, MRPL41, MRPL52, MRPS17, MRPS21, MRPS23, MRPS33, MT1M, NAA38, NDUFA1, NDUFA13, NDUFA2, NDUFA5, NDUFA8, NDUFAB1, NDUFB1, NDUFB3,
NDUFB6, NDUFB8, NEDD8, NETO2, NIBAN1, NIPSNAP3A, NMI, NREP, NRP2, NT5E, NUDCD2, OIP5, OR52K3P, P3H2, PAGE1, PDE3B, PDE5A, PDE8B, PDGFRA, PDLIM1, PEG10, PFDN4, PFDN5, PFDN6, PHLDA1,
PLA2G4A, PLAC8, PLBD1, PLS3, POLR2G, POP5, POPDC3, PRKACB, PRSS23, PRXL2A, PSMA2, PSMA7, PSMC6, PTPN22, PTPRD, PWWP3B, QPCT, RAMAC, RASA4, RASGRF2, RBX1, RHOJ, RIDA, RIPK4, RNF181,
ROMO1, RPL22, RPL22L1, RPL26, RPL27, RPL31, RPL39, RPL39L, RPL7, RPS12, RPS14, RPS14P3, RPS18, RPS18P9, RPS19, RPS21, RPS27A, RPS29, RPS3A, RPS5, RPSA, RUMY1, RUMY4, S100A4, S100A6,
SBSPON, SC5D, SCNM1, SCP2, SEC61G, SELENOK, SEM1, SFT2D1, SIVA1, SKAP2, SKIC8, SLC25A21, SLC27A2, SLC2A12, SLC38A4, SLFN11, SLFN13, SMCO4, SMDT1, SMIM20, SMIM8, SNCA, SNHG32, SNORD13, SNORD13P3,
SNORD14C, SNRPB, SNRPD2, SNRPE, SNRPF, SNTB1, SORT1, SPCS2, SPRY4, STC2, SULF2, SYF2, SYNM, TBC1D19, TBX15, TCEAL9, TDO2, TFAP2C, TFPI2, TIMM17A, TLE4, TM4SF1, TM4SF18, TMA7, TMEM126A,
TMEM126B, TMEM141, TMEM156, TMEM208, TMEM218, TMEM258, TMEM60, TMSB15A, TMSB4X, TMSB4XP2, TMSB4XP6, TNFRSF19, TNNC1, TOMM7, TRIAP1, TRPA1, TTC13, TTK, TXNDC17, UACA, UBALD2, UBL5, UCHL1, UNC50, UQCC5,
UQCRHL, VAMP8, VCAN, WARS2, WWTR1, ZCCHC18, ZFP57, ZNF204P, ZNF804A, ZYG11A

Down-regulated or lower (214):
DCLK1, CT45A1, RB1, ROS1, IRF8, IL7R, MICAL2, MARCHF4, PODXL, C1D, CPA4, FOXD1, SGMS2, GALC, SLCO1B3, SNORD45A, PLEC, MIR221, PEA15, PPM1D, FLNC, TFE3, SLC7A5, L1CAM, SNORD45B,
CSPG4, CD40, INHBA, NFYA, PDE1C, LETM2, POTEF, CRYAB, DHRS2, ITGA6, SHC1, PLAGL1, CYP4F11, DAGLB, H4C2, ZNF185, GPX3, CCL20, PTPRN, SEMA3C, FAM95B1, LRRC4C, VPS35L, MYC, BAGE2,
NLRP2, ZIM2, TNS1, H2AC7, MYEOV, POLH, H2BC12L, TMEM185B, ADAM12, KRT34, LGALS3BP, CLK2, NFASC, MFGE8, CSAG3, CT45A3, EPG5, CCNE1, NOS1, BTG2, DUSP1, POTEH, KRT81, GRID2, DCBLD1,
DGKA, SNORD45C, BAGE3, CHST3, EDIL3, TXLNA, LFNG, LOXL4, SESN2, ADGRL4, SERPINE1, GTSF1, F2RL2, CTPS1, ANKRD20A3P, CT45A6, TAGLN, CLDN1, NDN, ACTBL2, LOC442028, LOC79160, SH3RF2, FBXL13, NF2,
ZNF542P, HSPB8, H2AC18, NOG, TNFAIP1, CDKN1A, PSG4, THBS1, TIMP1, RCN3, TENM2, RHBDD1, XAGE1B, SYTL3, DUXAP9, ARSI, AVPI1, MAGEB2, ZNF284, LTBP2, THY1, TGM2, SLC30A1, POTEB2, SFN,
FSTL3, PLXNB2, COL1A1, CLU, TRIML2, ZNF595, ABL2, BAGE5, MDM2, CSRP1, KRT75, POTEE, TNC, DENND2C, ZFP30, KLK6, BAGE, KRT6C, GABRA5, LOC100133299, PAGE2B, NLRP3, ZNF667-AS1, HCFC1, KRTAP2-3,
HMGXB4, SERPINA1, H1-1, ANKRD13A, CT45A2, ZNF283, H2BC7, SDC4, CHRNA9, LINC00328, NLRP10, H1-4, CYP24A1, TGFB2, FN1, GAS6-AS1, FAM95C, FAR2P1, ANOS1, BEND7, SYP, LAMB3, SNORA23, GABRA3, H2BC14,
LAMC2, POTEC, MMP13, KRT17, IL2RB, HPS4, MAGEA4, RFPL4A, EDA2R, TP53INP1, ANKRD1, H2BC4, TPTE, PTPN7, ST3GAL1, TUFT1, PPP4R1L, EZR, POTEG, H2AC21, OSBP2, CALN1, MMP3, BAGE4, CD82,
ADAR, CALB2, IL18, PLK2, EPHA2, PLEK2, CAVIN1, IL1R1, PAX8-AS1, FURIN, SDR42E1, ADGRG1, SPANXB1, ARC
